MCF7 THIOTEPA 100NM 24H
Homo sapiens, Enrichr library Sciplex Drug Perturbation Signatures 2025

Set type: genes differentially expressed after treatment with a drug or compound
Resource: https://jaspar.elixir.no/

Up-regulated or higher (500):
ABAT, ABHD18, ABLIM1, ABR, ACBD3, ACLY, ADAMTS19, ADCY9, ADGRG1, ADNP, AHCY, AKAP9, ALCAM, ANK3, ANKIB1, ANKLE2, ANKRD52, AP1G1, AP1M2, APPL2, ARF1, ARFGEF3, ARHGEF28, ARID2, ARNT2,
ATAD2, ATL3, ATXN10, AURKAIP1, BABAM2, BACE1, BAZ1B, BCAS3, BCAS4, BCL2L1, BCLAF1, BMP7, BMS1, BPTF, BRWD1, BSG, BUD23, CALM1, CAMK2N1, CAMKMT, CASP8AP2, CBX1, CBX5, CCAR1, CCDC83,
CCND1, CCNI, CCT7, CD63, CDK13, CDK5RAP2, CDPF1, CDV3, CEP128, CEP350, CERS4, CHEK2, CKAP4, CLDN3, CLSPN, CLTC, CLU, CMYA5, CNPY3, COG5, COPB2, COPE, CPA6, CPSF6, CRCP,
CRK, CRTAP, CSDE1, CTCF, CTSD, CYB561, CYP1B1, DARS2, DCAF6, DCDC2, DDB2, DDX42, DEK, DGKH, DHTKD1, DHX9, DIP2B, DIP2C, DLG1, DNASE2, DNMT1, DROSHA, DST, DTNA, DYNC1H1,
DYNC2I2, DYNLL2, ECE1, ECHDC2, ECPAS, EDF1, EEF1A2, EFNA5, EIF3E, ELF2, ELOF1, ENOPH1, ENPP1, ERC2, ERH, ESR1, ETF1, EXOC2, EXOC4, FAF1, FAM133B, FANCA, FANCI, FASN, FAU,
FBXO21, FBXW7, FIGN, FOXA1, FOXP1, FOXRED2, FRMD5, FRS2, FTH1, FXYD3, GAN, GAPDH, GAPVD1, GINS1, GLCCI1, GLG1, GNAS, GNPDA1, GOLGA8B, GOLM2, GPATCH2, GPBP1, GPC6, GPD2, GPHN,
GPR137C, GRHL2, GSTM3, GTF2I, GTF3C4, H2BC8, HACE1, HCFC1R1, HDGF, HECTD1, HMGB1, HNRNPAB, HOMER1, HRNR, HSP90AA1, HSP90AB1, HSPA9, HSPB1, HUWE1, IFI6, IFITM3, IFT43, IGSF3, ILRUN, IMMP2L,
INF2, ITPR2, ITSN1, JAK1, JMJD8, KAT7, KATNIP, KCNK15, KDM2A, KEAP1, KIAA1191, KIF1B, KIF21A, KMT2D, KPNA1, KPNB1, KRT18, KRT19, KRT8, KRTAP11-1, L2HGDH, LAMP1, LARP1, LARP4, LCMT1,
LCOR, LGALS3, LMAN2, LONP2, LPP, LRCH1, LRRC28, LRRC58, LYPD6, MACROD2, MAN1A1, MAP3K1, MAP3K3, MAST4, MAVS, MCM3AP, MDGA2, MDH2, MDM2, MED13, MELK, MIA3, MPHOSPH10, MPP2, MRE11,
MRM2, MRPL13, MRPL30, MTA3, MTBP, MTG2, MTM1, MTMR4, MXD4, MYL6, MYO5C, MYO9A, NAA40, NACA, NAP1L1, NAV1, NCOR2, NEDD4L, NEMP1, NF1, NFE2L1, NINL, NLK, NOL11, NR2F2,
NRF1, NRIP1, NSD1, NSD2, NUCKS1, NUP210, OSBPL2, P4HB, PAN3, PBX3, PCED1B, PCLAF, PCM1, PDCD7, PDIA4, PEDS1, PGCKA1, PHACTR2, PHC3, PHPT1, PICALM, PIGU, PIP5K1A, PKM, PKNOX1,
PKP4, PLEKHA7, PLEKHM2, PLXDC2, PLXNB2, POGZ, POLH, POLK, POLR1A, POLR1D, POLR2H, POTEF, PPM1H, PPP1CA, PPP1R10, PPP4R3B, PRDX1, PRKAG1, PRKCSH, PRPF38B, PRPF40A, PRRC2C, PRXL2A, PSMA5, PSMD1,
PSMD2, PTBP3, PTMS, PTPN11, PTPN21, PTPRJ, PTTG1IP, QKI, R3HDM1, RAB14, RAB1B, RAB28, RAB9A, RACK1, RAD51C, RALGAPA1, RALY, RAPGEF2, RARS1, RBBP7, RBM15, RCC1, RCC2, RDX, REST,
REV3L, RGS6, RIC1, RPL10A, RPL12, RPL14, RPL18A, RPL19, RPL28, RPL29, RPL35A, RPL37, RPL38, RPL4, RPL6, RPL7, RPL7L1, RPL8, RPN1, RPS13, RPS14, RPS19, RPS20, RPS23, RPS28,
RPS5, RPS6KB1, RPS7, RPS9, RRM2, RSRC2, RTCB, RTN4RL1, S100A10, SCAF11, SCAI, SCAPER, SCMH1, SCUBE2, SDK2, SEC23IP, SEC63, SECISBP2L, SEL1L, SELENBP1, SEMA3C, SENP5, SEPTIN9, SFTPA2, SFXN2,
SGMS1, SGSM2, SHKBP1, SIK3, SKA2, SLC16A7, SLC24A3, SLC2A10, SLC2A4RG, SLC35E2B, SLC37A1, SLC44A2, SLC7A2, SLCO3A1, SMIM14, SNRNP70, SNRPC, SNX5, SNX9, SORT1, SOS2, SPC25, SPG7, SPRING1, SPTAN1,
SQLE, SRFBP1, SRPK1, SRPK2, SRSF3, SSBP2, SSH2, ST6GALNAC2, STK38, STXBP4, SUMO2, SYTL4, TAF7, TAOK1, TBC1D5, TBC1D9B, TBK1, TBL2, TET2, TEX2, TFF1, THRAP3, THRB, TIMELESS, TJP2,
TKT, TLE4, TLN2, TMA7, TMBIM6, TMEM120B, TMEM127, TMEM14C, TMEM41B, TMEM43, TMEM64, TMEM87A, TMSB10, TMTC3, TNPO2, TOM1L2, TOR1AIP2, TPI1, TPR, TRAFD1, TRIM27, TRIM56, TSGA10, TSPAN17, TTC39A,
TTLL10, TUBA1B, TUBD1, TULP3, TXNIP, TXNRD1, UBE2E1, UBL4A, UGCG, UGDH, UGGT1, UPF3B, USP15, USP32, USP9X, UTP20, VCP, VPS45, VPS53, VPS72, VPS8, WAPL, WDHD1, WDR1, WDR44,
WDR5, WIPI1, WWOX, WWP1, XPO1, XPO4, XRN1, YBX3, YLPM1, YME1L1, YPEL2, YWHAB, ZBTB20, ZBTB4, ZCCHC8, ZDHHC9, ZFC3H1, ZFPM1, ZFYVE9, ZHX3, ZNF217, ZNF652, ZNF675, ZNHIT1, ZSCAN5A

Down-regulated or lower (500):
UBN2, ASH1L, ATE1, TRAF3, PFKFB3, PFN1, AOPEP, ZSWIM6, MCM9, CYFIP1, ZRANB3, NCOA3, SLC6A4, SCLT1, FOXK1, NIN, ZMYM2, PTK2, NT5C2, NECTIN2, STAU2, IVD, HS3ST3A1, MEF2A, SSR2,
FHIT, SERPINA3, BICD1, SGCG, NHP2, CPEB3, TBCD, DDAH1, EEA1, MYO5A, GON4L, WDR4, CTNNA1, SND1, DSCAM, SDK1, EPCAM, CELSR2, ETFA, GSE1, ERBB4, ITGB4, FGF12, TENT2, EIF3B,
ANXA3, CCDC137, ARHGAP11B, UBE2E2, RLF, RNFT1, GRID1, HELZ, ZDHHC20, BDP1, GLUL, YES1, RTN4, HSF1, RERE, DNASE1L1, CD58, SCD5, SRGAP2, TCF7L2, EXOC6B, MSI2, TPM4, SEC24A, GOLGA3,
ATG10, TCERG1, ATXN7L1, NRP1, EMCN, CHD1, MYB, RUNX1, SHISA9, RSL1D1, UBE2H, CLSTN1, ACTG1, RHOBTB3, LAPTM4B, UBL3, RTN3, RAB10, EIF4G2, UNC13B, CEMIP2, SIDT1, MKI67, SRRM2, SH3D19,
DPP8, RALGPS2, DNMBP, PSEN1, HIP1, HSBP1, MYO1E, SIPA1L1, PODXL, NECAB1, CALR, GPC1, PSMC3, ANXA7, FZR1, JMJD1C, ATM, LDOC1, CAPZA1, PPL, NSMCE2, AREG, DPY19L4, FER, IGF1R,
BAZ2B, LSR, NCOA2, PABPC1, CAPN8, TRIO, UBE2M, ABI1, STARD13, UBE2D2, FNBP4, NPTN, CYB561A3, SMYD3, XYLT1, SYTL2, TFDP2, MLPH, ELAPOR1, GCC2, BRIP1, CD24, DOCK9, CADM1, SEC16A,
PGRMC2, ACBD6, LRP1B, IQGAP1, POM121C, ASCC3, APBB2, IRS2, UBE3A, ARIH1, SLC44A1, VCL, PARD6B, RPL30, TAF1, DCTN5, H3-3B, RNF19A, TMEM165, RIMS2, SUMF1, PSPC1, CENPE, SETD5, GSK3B,
REL, RPL13A, IFNAR1, UBTF, KIF13A, DDX24, ADGRG6, CLIP1, SEMA3B, NCAPD2, TMED10, RBL1, ATP2C1, MIDEAS, RABEP2, ROCK2, MBD5, SLC38A1, CELSR1, TBL1XR1, RREB1, SLC25A2, TPM1, ACTN4, RNF150,
SMU1, CHD7, ZFHX3, UBE2R2, TPBG, RAD23B, ZFP36L1, FOXK2, CUX1, LDHA, SCD, BAZ1A, KMT2C, PIK3R1, MAML3, NVL, SKP1, UBE2B, RPL15, PCBP3, ANKRD17, MRPS25, LDLRAD4, TANC1, NR2C2,
ZNF292, HIVEP3, GFRA1, GARNL3, ABTB2, RPL32, SRBD1, THSD4, STAM2, YTHDF3, ARHGAP12, RHPN2, SMAD3, CKAP5, RABGAP1L, EXOC3, RPS11, NALF1, ABCC3, HNRNPA3, GALNT10, ELOVL2, TANC2, CNOT2, KPNA2,
ITPRID2, TCOF1, TOGARAM1, ZNF146, TLK1, EEIG2, SLC22A23, SECISBP2, TSC22D1, CENPF, MGP, ARL15, SPRED2, TSPAN31, RB1CC1, PDE8A, TOP2B, KIAA1217, SPINT2, THADA, LARGE1, HACL2, PLXNA4, KCNMA1, UVRAG,
NRG3, YWHAZ, TMEM164, MECP2, LYPD3, ACSL3, TRIM33, ACTN1, AMZ1, NBAS, SLC39A6, RPS12, RANBP17, GOLGA2, SLC25A43, ANKRD13C, PPP3CA, ZXDC, FNDC3A, TM9SF4, SEC11A, CD9, XPR1, LATS2, RNF216,
CSNK2A2, MYL12A, MAP4K3, ATP1A4, MAGT1, TAF1D, RPLP0, TENM3, PRR11, FOXO3, PPIP5K2, ITGB6, MBTPS1, ELP2, GID8, EHMT1, ADARB1, TRIM37, RAD51B, CERS6, R3HDM2, TMEM245, DAAM1, URI1, CTNND2,
EIPR1, SLF2, ST3GAL1, IGFBP5, DIS3L, DDX27, GREB1, H2AJ, RPS29, TCF25, SQSTM1, SAP130, ARPC2, TRA2A, FRYL, INTS4, DNPEP, JADE3, GAREM1, KCNK6, KIF23, GRINA, ZNF708, XBP1, ZMYND8,
LCORL, PRPF6, MACF1, NHERF1, MPZL1, TPM3, PARD3, CCSER1, B4GALT1, COP1, RNF24, AGO2, LRP10, FUS, OTUB1, KMT5B, NCOA6, ATP13A3, RPS6KA5, DNAJB14, SLC30A5, TMCC1, ARL8B, BCAR3, PACS1,
STK24, CA4, MUC16, MTSS1, GNB1, CCNK, PPM1E, OLA1, RBPMS, MACROD1, RARA, MYADM, NR1D2, DNAJB6, MACC1, THOC2, EZR, CYRIB, HM13, NEMF, EPHA4, CDKL1, HMGN1, DOP1B, VMP1,
GET1, RNF149, BRCA1, DOCK1, ZNRF3, PIAS2, PCGF3, PRPF3, SUPT16H, TAF3, SEPTIN11, DTWD2, TYW1, AMBRA1, RBM47, WDPCP, PRKD2, PTPRK, ANKRD11, TRIP11, SPICE1, MAP7, PRKAR1B, DENND1B, ELOVL6,
SPPL3, CCDC6, RPL3, GAB2, MAPK9, EPS15, RPS21, MAN2A1, LMTK2, RABGAP1, CSE1L, ATXN2, SETX, ATP6V0E1, RPLP1, MARCHF7, BRD3, NRCAM, TXN2, FBXL20, UBE2J2, ANO6, RBM14-RBM4, FBXL17, HEXD,
HMMR, IER3, HIBCH, PAWR, PPM1D, POFUT4, AGPAT2, INTS2, SVIL, PMEPA1, ARID4B, BICDL1, SUCLG2, CAPZB, SYT1, STRBP, MED13L, EPHB4, ADCY1, ATP2B1, CHD6, PLEKHA6, CFAP44, GPRC5A, BCL2,
ENTREP1, LDLR, BMPR2, GFOD1, ASPM, CCDC88C, ABHD2, GPR107, RAPGEF1, KYNU, NDFIP1, NHSL1, MMS22L, CPT1A, MARCHF1, COX6C, EVL, MB21D2, RPL37A, FBXW8, FUT8, CACNG4, CFDP1, PPIG, PPP2R2A
